Organism: Homo sapiens
Source: Harmonizome dataset LINCS L1000 CMAP CRISPR Knockout Consensus Signatures
Set type: gene perturbation
Association: gene-gene associations by differential expression of gene A following perturbation of gene B
Measurement: gene expression by L1000 assay

Increased expression (250):
IFI27, TNFSF10, TFPI, FABP4, ADH1B, ADIRF, FABP5, FGF13, HSPB8, EDNRB, HNMT, PLA2G2A, PLPP1, NRN1, ABCA8, SPARCL1, IFI44L, CHRDL1, AKAP12, SERPINF1, CMAHP, COG7, ANOS1, PTGS2, GIMAP6,
CD36, NUDT9, CLIC2, NPY1R, TCIM, CLEC2B, CALCRL, LPAR6, CXCL10, ABCG2, SERPINB9, SPRED2, AIM2, LXN, RGS5, DEPP1, TIMP3, LIMS1, ASS1, TCTA, AQP1, SPON1, LDB2, CXADR, TMEM100,
CES1, MGP, PLAT, MX2, CD93, ARHGEF3, TSPAN7, OLFM1, TGFBR3, ADGRL4, DCLK1, BST2, CDH5, CXCL14, OAS1, IL33, LY96, MEOX2, EPS8, EMCN, WDR7, PIR, SNAP25, MFAP5, IFI44,
PLVAP, CLCA4, ARHGEF6, PPARG, IRF8, TEK, ACKR1, ADGRF5, TSC22D1, GYPC, VEGFA, ISG20, C1S, ENPP2, AKAP8, HBP1, AGTR1, LUM, ASPH, CXCL13, NID1, EGR3, ECM2, GIMAP4, DNAJA3,
TRIM22, IFIT1, H2AC25, SV2B, S1PR1, GBP2, STMN2, ZDHHC6, PRPH, ZNF277, SERPING1, RPS6KA3, FOXO1, ST6GAL1, TBX3, ISG15, ADIPOQ, GLA, HPGD, NFKB2, MPPED2, PDLIM3, VSNL1, PITPNC1, SMPDL3A,
LAMP3, CNN1, IFNGR1, CD99, GRB7, GIMAP5, CLIC4, H2AC6, LYVE1, PTPRM, LSM5, ITIH5, SLCO2A1, CTTN, ELL2, TGFBR2, PLAU, IGF1, MXI1, GPC3, SEMA3G, PIGP, CCL20, CREM, SELENOP,
IKZF1, MYH11, HSD17B6, DUSP5, LMO3, TMEM140, A2M, ATF3, UQCRC2, SELE, TSPAN31, VAMP7, CCL19, PTK2, GLRX, AOC3, MECOM, SNCAIP, PALMD, RAPGEF5, ACOX2, SFRP4, CLEC3B, OLFML2A, COL15A1,
P2RY14, FHL1, TLR4, CCL8, PDE2A, YIPF6, CP, KYNU, GCNT3, ITM2A, XAF1, APOC2, MOCS2, CCN3, HEY1, MXRA5, PMP22, IFIT3, MAL, EMP1, ARMCX3, APOC1, PLSCR4, CD34, NPM1,
CLDN5, PIEZO2, TSPAN1, STOM, AP1S2, FRZB, GET3, RAB9A, JAM2, SKAP2, PCK1, PCSK5, DES, DMTF1, MAD2L1BP, PDGFD, LINC00623, DCPH1, RNF14, KRT15, CRABP1, UGT2B28, RAMP3, CHN2, C3,
CARTPT, PLIN1, CPVL, STK17A, AMDHD2, TNC, CD40, STON1, KCNJ8, SPTBN1, FRS2, CCNC, CEBPA, PIGB, MAOA, NIT1, CAV1, COMMD10, ATG5, FCGBP, ADGRG2, CLEC1A, KDR, ID3, ORC1

Decreased expression (250):
MAP7, MGAM, RPS4Y1, PAK1, FGFR3, NFATC3, LCN2, BLNK, TXLNA, ANXA3, DLK1, MMP1, SORL1, CEACAM8, PLBD1, RAB40B, ACSM3, ZBTB18, VTCN1, PPM1H, RRAGA, PRKCA, MYBL1, SRC, CRISP3,
CLIC3, SERPINE2, RRBP1, CA12, MTCL1, IMPA2, DDAH1, SLC3A1, PEG10, ABCA2, TUFT1, NBPF10, BPI, CLC, SYNGR3, GPSM2, PRPF4, GATM, BASP1, DEFA4, KLK11, COL1A2, S100A12, FJX1, TUBA4A,
SERPINB2, CTSV, CIT, LMNB2, SOX9, DACH1, METRN, RRS1, CD9, ALCAM, PLEKHB1, NAV2, SPINT2, CKAP4, TGFA, ZDHHC11, APMAP, LTBP2, ZNF395, LAMP5, PDZK1IP1, ARG1, CLIP2, PRG2, COL5A1,
S100A8, AAMDC, ENG, PDZD8, CHD7, CTSZ, SIK1, EPB41L4B, ITGAE, CYFIP2, VAMP2, HIP1R, ATP2A3, FCN1, IPO13, ARPP19, FXYD2, ACTN1, SEMA4D, HNRNPH3, TLE4, MAP3K5, ACAT2, SCG5, TSPO,
VNN1, NSMF, NOTCH1, WWC1, PTK2B, AMOTL2, BGN, CUEDC1, THAP12, DVL1, SYNJ2, PNMA2, FBN2, TYMS, EPS8L2, ADAM9, PTMS, EXPH5, MPRIP, PRRC2B, ANXA6, PRAME, SQLE, SPATA20, MMP7,
HTRA1, ZIC1, S100P, PCDH9, AUTS2, RIPK4, MGLL, TOB1, MAP6D1, WASHC4, PRKCI, PDGFRA, COL16A1, CAMP, CEACAM6, MSL2, AURKB, MXRA7, ADGRG6, ARHGAP22, PFKL, CLEC11A, SLC7A5, MYL1, IFT122,
MBL2, AMPD3, COL4A3, EREG, QDPR, RTN3, NR5A1, P3H2, FTH1, WASF1, PLCB4, PSMD2, GALNT12, HAMP, KANK1, SPINT1, NXN, TMEM63A, CLNS1A, TESC, LOXL2, DHCR7, GATAD2A, JMJD6, CDC42EP3,
EPN2, FADS1, LDHB, DAPK1, CYBB, HOMER3, NELFB, SEL1L3, TUBB4B, POLG2, PDGFC, LPAR2, PNMA8A, MOK, MINK1, SCD, KLHL21, KCNJ16, MS4A3, KMT2B, ABHD2, SLC39A4, LRRC15, OLFM4, CYP4F3,
G0S2, PPP1R9A, STIP1, CX3CR1, COL9A2, DEFB1, KDM5D, PAIP2B, GPM6A, CBX5, KIF1C, CCNF, PROS1, ULK1, CORO1A, TIMM22, EIF1AY, HNRNPA0, WLS, TPD52L2, HOXC10, KLK5, SOX12, TBL1X, NKX2-2,
ATG2A, ABCC5, TRIM28, PITX3, PCP4, GALNT10, LAMB1, FOXC1, TNK2, USP20, NACC2, NBEAL2, SORBS3, IGFBP1, LRIG1, CRISPLD2, TFPI2, PTK7, LAMA5, RUBCN, EIF5A, POU2AF1, FLRT3, PKM, TNNT1

Set: IL11RA
interleukin 11 receptor, alpha. Interleukin 11 is a stromal cell-derived cytokine that belongs to a family of pleiotropic and redundant cytokines that use the gp130 transducing subunit in their high affinity receptors. This gene encodes the IL-11 receptor, which is a member of the hematopoietic cytokine receptor family. This particular receptor is very similar to ciliary neurotrophic factor, since both contain an extracellular region with a 2-domain structure composed of an immunoglobulin-like domain and a cytokine receptor-like domain. Multiple alternatively spliced transcript variants have been found for this gene. [provided by RefSeq, Jun 2012] (NCBI Entrez Gene Database, 3590)
Link: https://ncbi.nlm.nih.gov/gene/3590
